Set: Modafinil-325 mg/kg in Saline-Rat-Liver-5d
Species: Rattus norvegicus
Database: Enrichr library DrugMatrix
Set type: genes differentially expressed in rat or human cells and tissues after a compound
Resource: https://ntp.niehs.nih.gov/drugmatrix/

Up-regulated or higher (355):
Atp5f1c, Mrpl18, Nlgn2, Nipsnap3a, Tceal8, Ostf1, Eif2s2, LOC120101643, Cks1b, Ccs, Eif3h, Hsd17b2, Usp18, Araf, Cpq, Churc1, Dnpep, LOC690768, Psma4, Gda, Eif3g, Cstb, Gadd45gip1, Ciao2a, Ak3,
Fmo5, Cycs, Snx5, Mrpl16, Pdcd6ip, Tmem218, Sult1e1, Cp, Serpina10, Lyplal1, Fgb, Ufsp2, Slc25a30, Mrpl17, Gsta2, Psmb4, Trappc13, Pdk1, Dctpp1, Pabir1, Cyp2c6, Ndufs7, Esd, Psma2, Reep6,
Serpina3n, Lrp11, Apoa2, Washc3, Degs1, Slc37a4, Gtf2h5, Nsdhl, Yipf1, Atp5pb, Timm8a1, Cdo1, Psmb9, Ugp2, Rarres2, Apcs, Rps11, Dhrs1, Idi1, Dars1, Sdhd, Arf4, Gemin6, Atp6v1f, Trap1,
Nr0b2, Tbca, Ebpl, RGD1309362, Atp5f1a, Havcr1, Selenof, Polr2g, Pyroxd2, Pccb, Ibsp, LOC679725, Ndufb5, Atp5po, Slc10a1, Mgmt, Stap2, Psma6, Glyatl2, Dram2, Hdip1, Cxcl9, Il6st, Rab11a, Mat1a,
Hsbp1, Btf3, RGD1565157, Tgoln2, Zfyve21, Ppp3r1, Mst1, Jkamp, Rack1, Stat3, Cpt1a, Timm23, Dnajb9, Stradb, Rps20, Fkbp11, Nqo1, Adh4, Pold4, Gstt3, Hoga1, LOC100910973, C4bpa, Bri3, Papolb,
Adh1c, Pbld1, Klkb1, Psmb10, Serpina7, Fcf1, Uqcc2, Sub1, Rpl10, Unc50, Rps15, Cmc1, Yipf5, Cbr4, Rida, Ghdc, Nedd4, Pfdn1, Serpina3c, Comt, Cyp2c11, Ivns1abp, Cyb5a, Nfe2l2, C2,
C18h18orf32, UGT1A6, Hacd2, Sc5d, Adtrp, Eif2s1, Cope, Ndufb11, Smim14, Bcap31, Enpp2, Mterf4, Cox7a2l, Cyp3a18, Sdf4, Vdac3, Cldn3, P4hb, Anapc11, Timm10, Jagn1, Nme2, Plac8, SULT1C1, Rpl12,
Rmnd1, Hacl1, Hp, Rps10, Cideb, Higd2a, Ppp1ca, Eci3, Ebp, Rps6, Mrpl32, Dhtkd1, C4bpb, Rpl32, Selenoh, Mrpl53, Clu, Serp1, Timm10b, Jade1, Nit2, Fabp7, Rnf139, Cox14, Cdc42,
Fmc1, Epcam, Mbl1, Ccl22, Vkorc1, Slc40a1, Akr7a3, Psmb2, Iah1, Serpina3m, Naxd, Prl6a1, Emc3, Msrb1, Mcee, Cpb2, Rps8, Otc, Erlin1, Mrps35, Gfm1, Ndufb8, Nudt21, Mrpl30, Gstp1,
Txndc12, Ugt2b15, Pfdn5, Psma1, Mpc1, Ltap1, Tmed10, Dstn, Mgst1, Prdx1, Pc, Popdc2, Decr1, Acsl4, Pgrmc1, Tarbp2, Cyp51, Acp3, Hadh, Slc2a2, Ube2b, Prdx4, LOC498277, Perp, Yrdc,
Rnh1, C1qa, Spcs3, Hadhb, Apoa1, Mrps14, Vps25, Pnpla2, Pecr, Calm2, Grhpr, Sdcbp, Polg2, Naxe, Nupr1, Tmem14c, Prdx2, Ces1c, Tm4sf4, Bsg, Acox2, Golga7, Tram1, S100a16, CES5,
Ephx2, Sds, Rpl10a, Ctsc, Mtss1, Mrps7, Trappc6a, Mat2b, Zeb1, Bet1, Rpl23, Ptgr1, Rnls, Mtx2, Mrpl21, Lamtor2, Farsb, Pdlim1, Herpud1, Uxt, Cyp3a23-3a1, Mrps23, Rpl35a, Manf, Stat1,
Grpel1, Hprt1, Pxmp4, Psme2, Hmox1, C1qc, Ccl6, Abcb11, Vps29, Nme3, Skic8, Gne, Tmem50a, Gnpnat1, Atp5mf, Dmac1, Glod5, Ttc1, Atp5mc2, Rnf181, C5h1orf210, Rbks, Retreg1, Rps19, Plg,
Alb, Cfi, Ppp2r5e, Sec11a, Cdk9, Orm1, Kgd4, Cib1, C1qbp, C9, Tmem205, Sar1b, Mrpl41, RGD1561181, Gsr, Fmo3, Gstm1, Gsta3, RGD1564906, Sdhb, Cr1l, Rps3a, Cyp2c22, Upb1, Pfkfb1, Ephx1,
Psme1, Slc27a2, Immt, Uqcrc2

Down-regulated or lower (245):
Aadat Abcc6 Acaa2 Acadl Acadm Acads Acadvl Acox1 Acp2 Acsl1 Acta2 Acy1 Acyp1 Adhfe1 Adra1b Adra2b Agpat2 Ahcy Aif1 Ak2 Akr1a1 Akr1c14 Alad Aldh3a2 Amfr
Anpep Apoa5 Apoc1 Apoe Arap1 Arhgef19 Asgr1 Asgr2 Asic3 Tat Atp1b1 Atp5mc1 Atp6v0b Avpr1a Azgp1 Bckdhb Bmp1 Btg2 C3 Ca3 Calm3 Canx Cavin3 Cbs Ccdc47
Cd302 Cdh1 Cela1 Chdh Chka Chkb Clk4 Clp1 Clpx Clta Cpn1 Crot Csad Csrp1 Ctdsp1 Ctsh Cxcl12 Cyp1a2 Cyp2a2 Cyp2e1 Cyp2f4 Cyp4f6 Cyp7a1 Dab2ip Dapk1
Dcaf4 Dcxr Depp1 Dgat2 Dusp2 Ece1 Eef2 Eif4a1 Enpp3 Etfb Ethe1 F10 Fabp1 Fahd1 Fam120a Fasn Fbp1 Fbxw5 Fcna Fetub Fth1 Furin G0s2 G6pc1 Gamt
Gbe1 Gc Gck Gckr Gclc Gjb1 Glul Gnmt Gucy1b2 H1f0 Haao Hal Hao2 Hibadh Hmga2 Hnrnpk Hnrnpm Hrg Hsd17b6 HSD3B Hsd3b7 Hspa5 Hspa8 Hspe1 Htra1
Inhbe Insig2 Ip6k1 Isca2 Kcna2 Kdelr1 Khk Kynu Lcat Ldha Ldhal1 Lipc Litaf LOC100125365 Lrp1 Map2k5 Mgat3 Mgat4b Mif Mpnd Mpp1 Mrfap1 Mrpl15 Mtarc2 Myh9
Napa Ndufa3 Ndufb10 Nomo1 Notch2 Nptxr Nr1h3 Nrep Nt5e Nudt4 Osgin1 Pah Papss2 Pck1 Pdia3 Pdia4 Peli1 Pemt Pex13 Pgap6 Pgk1 Phb2 Phlda3 Pkdcc Plcg1
Pmvk Pnrc1 Pon1 Ppp1r3c Ppp4r3a Prelid1 Prodh1 Prodh2 Prph Psmc1 Psmc2 Pts Pttg1ip Pxmp2 Rad23b Rbm8a Rcl1 Retsat RGD1565889 Rnase4 Rnf10 Rpl39 Rpsa Rrp7a Samm50
Scarb1 Sdf2l1 Selenop Septin9 Serpind1 Shmt2 Sigmar1 Slc16a1 Slc22a1 Slc22a18 Slc22a7 Slc25a25 Slc38a2 Slc39a8 Slco2b1 Sparc Spp2 Srd5a1 Stac3 Stard10 Stt3b Sult1a1 Sult2a1 Sumo3 Swi5
Tacr1 Tcp1 Tmed9 Tmem150a Tollip Tpt1 Tsku Tst Tubb4b Txn1 Txnip Ubqln1 Urah Uso1 Vegfa Vps51 Vtn Wbp1l Zfp36l1 Znrf1
